Nafamostat (mesylate)_NCI-H2347
Homo sapiens, Harmonizome dataset Tahoe Therapeutics Tahoe 100M Perturbation Atlas

Nafamostat (mesylate) perturbation in NCI-H2347 cell line (Tahoe Therapeutics)

Set type: drug perturbation
Association: gene-drug perturbation associations by differential expression of gene following drug perturbation
Measurement: gene expression by RNA-seq

Increased expression (100):
RPL4, ERO1A, ERRFI1, ITGA2, S100A6, EIF1, SACK1A, SMURF1, DSCAM, HLA-A, BASP1, NPEPPS, P4HA1, IFI6, CTNND1, NRIP1, RBM39, LAMB3, CDCP1, EFNA5, PLOD2, SDC4, PELI1, MMAB, MACF1,
ATP1B1, ENO1, PRRC2C, OGA, AKAP13, NFKBIZ, RNF19A, ITCH, HOMER2, ACTG1, MT2A, TOP1, NAMPT, WSB1, HSP90B1, DOCK5, SEMA3B, GOLGA4, PTPN12, RBM25, ACBD3, HIF1A, SERPINB1, GBE1, AREG,
OSMR, EIF4H, PJA2, BCL2L1, FHIP1A, PHLDB2, EZR, TPT1, IL6ST, DSPP, SOX4, ELL2, DUSP6, RPS2, MAL2, ESYT2, MAP3K9, ALCAM, ADAR, UBC, SBF2, NPM1, RPL34, HLA-B, CD9,
NEK7, B4GALT5, KLF6, RAB6A, UBE2E1, PLAUR, KMT2C, SSBP2, NDFIP1, FCHO2, RPL12, RSRC2, VIM, PDCD6IP, TXNIP, EREG, RPL26, LOC112694756, BCAR3, STAT3, NR3C1, IQGAP1, CTNNA1, ANXA1, FAM3C

Decreased expression (100):
FN1, POTEF, HMGA1, HSP90AA1, GRB10, SAMD4A, TSC22D2, MAP4K5, TBL1XR1, PKM, ZSWIM6, FTL, EIF4G2, GAPDH, PLAU, MSI2, RNF213, USP3, LPP, FUT8, FOSL1, TEAD1, MXD1, DYRK1A, EXT1,
UBR5, FXR1, CANX, HSPA5, PDLIM5, TRA2B, CXCL8, ZNF292, ADAM9, CCND1, RHEB, MKLN1, RHOA, COPB2, DTNA, DUSP10, DDX60, TMBIM6, SLMAP, SRSF3, HNRNPU, PTPRJ, KCNQ5, UBA6, SEPTIN11,
PHLDA1, RERE, CD47, RBMS3, NUFIP2, WASF2, SMC4, CNOT1, ECT2, NFKBIA, POU2F1, SLC2A3, NABP1, DDX60L, HNRNPC, ZFAND3, INTS6, YBX1, PGBD5, IGFBP3, MED13, GARS1, HNRNPA2B1, DHX9, KDM5B,
PAPOLA, IARS1, MX2, SMG7, PCBP2, HBP1, CTBP2, RIGI, SLC4A7, ASH1L, IRF6, P4HB, LRPPRC, PPARD, VEGFA, MYH9, ABHD3, LYST, MSN, HDAC9, CTNNB1, NUCKS1, FNIP1, RLF, TAOK1
